Organism: Rattus norvegicus
Source: Enrichr library Disease Perturbations from GEO
Set type: genes differentially expressed in disease samples or models against controls
Resource: http://www.ncbi.nlm.nih.gov/geo/

Up-regulated or higher (314):
Acaa2, Acadl, Actn2, Acvr2b, Adcy2, Ahnak, Ak3, Alb, Aldh1a1, Aldh2, Ampd1, Anapc5, Ankrd1, Anxa2, Ap4s1, Apoa4, Apoc1, Apoe, Aqp7, Atp5f1e, Atp5mc2, Atp6v1f, B2m, Bcat2, Bnip3l,
C1qb, C1r, C1s, C4b, Cacna2d1, Capn2, Capn3, Cbfb, Ccdc124, Cd36, Cd59b, Cd63, Cd74, Cdc42, Cebpb, Cfd, Ciao2b, Cidea, Cited2, Clu, Copz1, Cpd, Cpt1a, Cpt1b, Cryab,
Csde1, Csrp1, Csrp3, Cst3, Ctsb, Ctsl, Ctss, Cyp2e1, Dcaf6, Dcakd, Dcn, Ddx3x, Decr1, Des, Dynlrb1, Ech1, Eci1, Eef1a1, Eef1g, Eif2s1, Eif3b, Eif4a2, Eif4e2, Eif4ebp1, Eif5b,
Elob, Esm1, Fabp3, Fabp4, Fabp5, Fau, Flnc, Flot1, Flot2, Foxn3, Ftl1, Gabarap, Gadd45a, Gapdh, Gas5, Ginm1, Glul, Gmpr, Gns, Gpx3, Gpx4, Grn, Gsta1, Gstm2, Gstm5,
Gstm7, H19, Hadha, Hadhb, HBA1, Hbb-b1, Hgs, Hmgcs2, Hp, Hsp90ab1, Hspa8, Hspb1, Ifitm3, Il15, Impa2, Insig1, Itga7, Kars1, Kctd13, Klf9, Lamp1, Lgals3, Lipe, LOC100361259,
LOC100362049, LOC100363434, Rps24l7, LOC100363671, RT1-T24-4, Ndufs6, LOC683399, LOC687048, Zfp106, Rpl32l3, Stmp1, Rpl23a-ps20, Loxl1, Lpl, Lyz2, Map1lc3a, Map1lc3b, Mapkapk2, Mgp, Mgst1, Mrpl23, Mt1a, Mt2, Mtdh, Myadm,
Myh3, Myh6, Myh7, Myl12a, Myl2, Myl3, Myl6b, Myoc, Naca, Ndrg2, Nek7, Nexn, Nnt, Nol3, Npm1, Nudt4, Nutf2, Oaz1, Pabpc4, Pdlim3, Pim3, Plin2, Pmepa1, Polr1d, Postn,
Ppp1r1a, Ppp3ca, Prdx1, Psma6, Psma7, Psmb4, Psmc1, Psmd11, Psme4, Ptma, Ptov1, Ptp4a1, Pygm, Rab11fip3, Rab5b, Rack1, Rad23a, Rbck1, Rpl8l1, RGD1562409, Rpl12l2, Cd36l1, Rhob, Rpl10, Rpl10a,
Rpl11, Rpl12, Rpl13a, Rpl14, Rpl15, Rpl17, Rpl17-ps1, Rpl18, Rpl18a, Rpl19, Rpl21, Rpl22, Rpl23, Rpl24, Rpl26, Rpl27, Rpl27a, Rpl28, Rpl29, Rpl3, Rpl30, Rpl31, Rpl35, Rpl36, Rpl37,
Rpl4, Rpl41, Rpl5, Rpl6, Rpl7a, Rpl8, Rpl9, Rplp0, Rplp2, Rps10, Rps11, Rps12, Rps14, Rps15, Rps15a, Rps16, Rps17, Rps18, Rps19, Rps2, Rps21, Rps23, Rps25, Rps26, Rps27a,
Rps29, Rps3, Rps3a, Rps4x, Rps5, Rps6, Rps7, Rps8, Rps9, Rpsa, Rrad, RT1-A2, RT1-CE12, RT1-CE16, RT1-Da, RT1-A, S100a10, S100a4, Scn1b, Sec62, Selenow, Serpina1, Serping1, Sirt2, Slc25a51,
Slc27a1, Smpx, Sncg, Snrnp70, Snrpel1, Sparcl1, Spry1, Sult1a1, Sys1, Tcap, Tf, Thbs4, Timp1, Timp2, Tle1, Tma7, Tmsb10, Tmsb4x, Tnni1, Tor1aip1, Tprg1l, Trim54, Trim63, Tspan8, Ttc3,
Ttr, Tuba1b, Txnip, Uaca, Uba52, Urgcp, Use1, Vamp5, Vim, Ybx1, Ybx3, Ywhab, Ywhah, Zfp36l1, ZH16

Down-regulated or lower (285):
Acadm, Acads, Acsl6, Acta1, Actc1, Actg1, Aimp2, Ak1, Ak2, Akr1b1, Akt1, Alas1, Aldh6a1, Anapc16, Aqp1, Arf1, Arf5, Arhgef7, Arpc5l, Asb2, Atp1a2, Atp1b1, Atp1b2, Atp2a1, Atp5f1a,
Atp5f1b, Atp5f1c, Atp5f1d, Atp5mc1, Atp5pb, Atp5pd, Atp5pf, Atp5po, Atp6v0c, Atp9b, Auh, Bckdhb, Becn1, Bhlhe41, Bin1, Bsg, Ca3, Cacna1s, Cacng1, Calm1, Capns1, Casq1, Cav3, Cd24, Cd81,
Cdc34, Cgrrf1, Ckm, Ckmt2, Clcn1, Cmc2, Cmss1, Cnbp, Coa5, Col1a1, Col1a2, Col3a1, Cops7a, Coq3, Cox4i1, Cox5a, Cox5b, Cox6a1, Cox6a2, Cox7a2, Cox7b, Cox8a, Coxfa4, Cpe, Cs,
Csn1s1, Csnk1a1, Csnk2b, Cyb5r1, Cyc1, Cycs, Dcaf11, Dhrs7c, Dlat, Dlst, Dnaja2, Dynll1, Eef1a2, Eef2, Eef2k, Eif2b4, Eif4g2, Eno1, Eno3, Etfa, Fbxw5, Fdx1, Fh, Fth1, Fxyd1,
Gamt, Gfm1, Got1, Got2, Gpd1, Gpt, Grb10, Grb14, Grina, Gsto1, Hdac2, Hibadh, Higd1a, Higd2a, Hras, Hspa9, Hspb6, Hspd1, Hspe1, Idh2, Idh3g, Igf2, Itgb1, Ivd, Jph2,
Jtb, Kcnc4, Lamc1, Larp1b, Ldb3, Ldha, Lgals1, Hbbl1, LOC100364212, LOC257642, Cox6b1, Map2k6, Mapk14, Mapk6, Mdh1, Mdh2, Me1, Mgst3, Morf4l2, Mpc1, Mpst, Mrfap1, Mrpl3, Mrpl38, Mrps14,
mt-Atp6, mt-Co1, mt-Co2, mt-Co3, mt-Cytb, mt-Nd2, mt-Nd4, mt-Nd5, Mybpc1, Mybph, Myh2, Myh4, Myl1, Myl11, Mylk2, Naa15, Naa20, Ndufa5, Ndufa6, Ndufa8, Ndufa9, Ndufab1, Ndufb10, Ndufb2, Ndufb3,
Ndufb4, Ndufb5, Ndufb6, Ndufb8, Ndufb9, Ndufc1, Ndufc2, Ndufs4, Ndufs5, Ndufs7, Ndufs8, Ndufv2, Ndufv3, Neb, Neu2, Nipsnap2, Nme2, Nphp1, Nr1d1, Nr4a1, Paip1, Pcmt1, Pdha1, Pdhb, Pdhx,
Pdp1, Pebp1, Pfkm, Pfn1, Pgam2, Pgk1, Pgm1, Phka1, Phkg1, Pitpna, Pkia, Pkm, Ppif, Ppp1cb, Ppp1cc, Ppp1r2, Ppp2r5a, Prdx2, Prdx3, Prkaca, Prnp, Psmb1, Psmb3, Psmb5, Psmc3,
Ptpn3, Pvalb, Pxmp2, Rab10, Rab1b, Rab28, Rab7a, Rpl3l, Rpn1, Rxrg, Sdha, Sgta, Slc16a3, Slc25a11, Slc25a3, Slc25a30, Slc25a4, Slc2a4, Slc37a4, Slc41a3, Snrpb, Snrpn, Sod2, Sparc, Srebf1,
Strap, Suclg1, Syngr2, Tecr, Tfrc, Timm23, Tmem47, Tmod1, Tnfrsf21, Tnnc2, Tnni2, Tnnt3, Tom1l2, Tpi1, Tpm1, Tpm2, Tpt1, Trappc6b, Tufm, Txn2, Ubc, Ube2a, Ube2j2, Ubqln1, Ubxn1,
Uqcc2, Uqcr11, Uqcrc2, Uqcrfs1, Vamp3, Vcp, Vdac1, Vegfb, Ywhag, Zfand6

Gene set: Type 2 diabetes mellitus C0011860 rat GSE3068 sample 335
Study: GSE3068
